# BE-07-XI66_1uM

Organism: Homo sapiens
Source: Harmonizome dataset NIBR DRUG-seq U2OS MoA Box Gene Expression Profiles
Set type: drug perturbation
Association: gene-drug perturbation associations by differential expression of gene following drug perturbation
Measurement: gene expression by RNA-seq

Dose=1uM, 1-{(S)-3-[3-(4-Chloro-phenoxy)-azetidin-1-yl]-1-hydroxymethyl-propyl}-3-(5-ethyl-[1,3,4]-thiadiazol-2-yl)-urea, Chemokine CCR3 Antagonists targeting CCR3 (Novartis, 10238083)

Increased expression (1):
RPL32

Link: https://pubchem.ncbi.nlm.nih.gov/compound/10238083
